BRD-A06578049
Homo sapiens, Harmonizome dataset LINCS L1000 CMAP Chemical Perturbation Consensus Signatures

Set type: small molecule perturbation
Association: gene-small molecule associations by differential expression of gene following small molecule perturbation
Measurement: gene expression by L1000 assay

Increased expression (169):
GPHN REV3L ZNF221 FCF1 FAM90A1 MRPS14 CTLA4 PCNP NPEPPS TRIM9 UQCRC2 DHX35 MPC2 NUP160 HLA-DRB6 NIPSNAP2 SREK1 PRELID3B HOXB9 MIA CD59 FOXD1 LPXN DGUOK SNRNP27
PIK3R3 RHPN1-AS1 GBE1 RETREG1 TREM2 METTL3 LARP7 TRMT11 PRPSAP1 H4C7 PTPRM LHFPL2 RGS1 EPS8L1 CLUHP3 YWHAQ CREBZF RO60 NRN1 PLCG1 SINHCAF UIMC1 SDHC RAD50 MXRA8
ST8SIA1 SDHAF3 SNRPA1 PRDX3 DYNC2I1 MED1 PEX12 B3GALT5 ZNF205-AS1 LGALS13 AMHR2 APOE HLA-DPA1 SDR39U1 PIGH MPV17 DDX3X RABEP1 METAP2 RPGRIP1L TUBGCP5 ARHGEF40 BOLA1 BCL9 FAM86C1P
MOB1A H2AC25 NUBP1 LRRC23 TMEM143 AUH IFT81 LYRM2 EPS8 S100B GUCY1B2 PRPF39 PDHX RNF115 CDK7 RYR3 BCCIP PLEKHB1 OR51E2 DUSP4 SRP72 MRPL35 ROR2 NSMCE4A CHRNA6
DHX32 CNPY2 CAMK2N1 SDCBP TUB RGR NETO2 SRSF10 SNX5 CITED1 RAP2C UCK2 MITF EFNA4 SEC24B RPL10 ZNF107 NAGLU CBX8 ADIPOQ ATP8B4 HAUS4 IGFBP5 ADORA3 MERTK
ZC3H7A HTR2B SORCS3 TMED10 SFRP1 CA9 SEC23IP MCHR1 CNIH3 PRRX1 PHF14 ECI2 OXSM CCNC RAN DAP3 CDH7 CHMP2B PDGFC BBS4 SDHB APIP MRPL42 MCM3AP-AS1 CHTOP
ABTB2 SNRPD1 KIAA0753 SKIC8 LAMTOR5 FPR3 MMP11 BBS10 SLC2A11 ANXA1 SLC35G2 COQ3 GSTT2 ITPR1 DARS1 CRYL1 CBY1 CBFB CHD1L

Decreased expression (246):
FCHO1, TBXA2R, CFHR2, RGS3, GID4, ARG1, TTTY15, COG4, ZPR1, BLK, PIPOX, SERTAD3, CRP, FAAH, STIMATE, KIF21B, TNFSF9, F13B, UGT2B4, ZFR2, TUBA4A, PWWP3A, IRF3, FGF21, TBC1D17,
PF4, CHST15, ASB6, CBLB, VSIG10, CNOT4, CDH15, SNPH, EGLN2, TTR, APCS, SFT2D2, TMEM35A, SERPIND1, OLFML1, PRDM2, NCF1C, EDIL3, FZD5, LRRC47, EPHX1, BAAT, HP, TNNT2, F11R,
CSF3, FGL1, TCL1B, ZNF556, HOOK1, FCN1, NMRK2, TNFRSF13B, PPFIA3, PHACTR1, MAT1A, NMNAT2, NAV3, LMAN2L, FOSL2, CYP2C9, SERPINC1, F2, CPT2, SMPD1, CDC42EP2, DCX, PRSS8, PROC, ADAMTS1,
EI24, ELMO1, CACNA2D3, KIAA0930, BST1, CLDN1, C8B, FGFR4, MYT1L, MBOAT2, HAS1, SETD3, OTC, VPREB1, PMAIP1, POU5F1B, APOA2, HDAC5, MCUB, ISL1, KLKB1, KCNC2, HLX, NNAT, SLC12A9,
SCN2B, HTR2A, PDZRN4, FXR2, INTS8, FAM30A, APLP1, ANGPTL3, SERPINA10, MEF2D, LILRA2, C9, DNMT3B, APBB1IP, DAPK3, FZR1, AMBP, POU5F1P3, HUS1, ZNF574, YARS1, DACT1, KCTD2, AHSG, DDN,
NACA4P, MFN2, CDKN2D, PID1, F9, SLC48A1, HAL, G6PC1, BIK, THSD4, ARHGAP33, AGXT, SYNGR1, PLG, CTF1, FPR2, PIP5K1C, SUPT5H, CCL20, HAO1, ITGA2B, NRGN, ATG101, MPPED1, KCNA5,
RPL37, DPYSL4, CLDN16, ADCK2, FGR, C4BPB, MYL7, MKRN1, PHF20, NRG1, APOB, REEP5, C2CD2L, ZBTB18, CDC34, ZNF365, BID, AMPD2, PRSS53, UPK1A, CYB5R1, ATOSB, IP6K1, RETREG2, ZNF276,
SEC24C, PDE1C, MARK4, ALDH3A2, ZNF263, C1GALT1, GP9, DUSP7, PRKAA1, RGN, NRDC, SMAD3, TFPT, CBFA2T3, ATP6V1B1, ITIH1, CCNA1, INTS6, ZBED2, ATP6V0A1, BSPRY, F7, DEFB4A, SYT5, ASGR1,
C5, ROBO4, DHRS3, RND1, HIF1AN, STK11, CEP162, ACVR2A, NOVA2, MYO1F, STYXL1, GDAP1L1, CLCC1, KNG1, SORL1, RUNX1, SPTBN4, PADI4, SLCO1B1, VCAM1, DNM3, GDI1, PAPSS2, RPH3A, SERPINA7,
USP32, SKIL, VTN, CACFD1, FPR1, WASF1, ATG2A, RTN3, APOA1, PRRG1, SLC38A4, MN1, RPL9, GIT1, ITPKC, KIAA0232, ARL4D, PABPC4, NR4A1, LCN2, PTGFR
